Organism: Homo sapiens
Source: Harmonizome dataset LINCS L1000 CMAP Chemical Perturbation Consensus Signatures
Set type: small molecule perturbation
Association: gene-small molecule associations by differential expression of gene following small molecule perturbation
Measurement: gene expression by L1000 assay

Increased expression (213):
COL4A1, CTNNAL1, PLEK2, EIF4H, FBXW11, GRIA2, WDR82, RRN3, DESI1, RHOA, TSPAN32, IQGAP1, BCLAF1, RABEP1, ZFAND5, TNFAIP1, MED17, SERBP1, HSPA9, URB2, OLFML2A, PDS5A, PARP8, TRIP11, CBFB,
OR6A2, ZFR, TNFRSF12A, ENTR1, ZEB1, SENP6, NIPBL, FCHSD2, PLS3, KIAA1549L, PGF, FUBP3, DHX32, GSPT1, DDX3X, DDX31, PEA15, PTPN11, CNR1, FXYD6, BCAR3, SLC25A15, LRRC59, TPX2, APC,
GCLM, EIF4G2, STAT1, FOXN1, CNBP, ACSM5, PARVA, ANXA6, GTPBP4, ERCC6L, KLHL4, ZBED4, ROCK2, COL4A2, PTPN12, PAM, RPS6KA4, CTNNA1, ARHGEF12, FNBP1, CDC50A, HMGA2, GABBR2, WAC, EEF2,
PODXL, RBBP6, MRPL3, AFF4, GM2A, SLC15A3, GOLGA5, PCBP1, KRT37, MSN, NTN1, AHCTF1, CPAP, MGAM, TEX15, IPO5, BHMT, MCAM, ZC3H7A, PER3, KPNA4, LSM14A, TUBB6, NUP98, ARF1,
CYP2A6, ZNF197, TXNRD1, ARMC6, ARCN1, UGGT2, SPTLC2, MAS1, ESM1, R3HDM1, NPM1, SOX9, GOSR1, DDX18, SEC63, SPATS2L, RB1, ZPR1, SYNCRIP, PAPOLA, SPDL1, NPAP1, UBA2, ZNF43, UTP18,
UBA5, RSL1D1, FAF2, NOP16, CCDC88C, PIEZO1, EEA1, SFMBT1, B3GALT1, TBX4, NKX2-1, MTHFD1, COTL1, CCNA2, DOCK5, ANXA1, RPIA, AXIN1, GLE1, MCM10, TRAPPC10, ZNF174, MTOR, TCEA1, ANP32E,
CAMSAP1, ACTR3, ARF4, IMMT, ATM, RASA1, RANBP2, ACOX2, FAM120A, FOXE1, TAT, S100A10, CD27, PPBPP2, MYH9, LAS1L, VIM, ITGA6, CASR, CDV3, ZNF202, YRDC, NUCLEOLIN, TACR3, CEBPB,
RAP2C, ACTR2, GBP1, POGK, UBP1, ZC3H13, FKRP, MAGEA4, MYBL1, RELA, PTBP1, IPO7, SYNC, KANK1, HNRNPC, HNRNPAB, KCNQ3, P2RY2, DDAH1, LMNB2, IFRD2, YME1L1, PTK2, SMC6, ABCC6,
HNRNPK, PBRM1, ZNF146, SPRED2, HNRNPU, CBL, SLC10A2, EDF1, WEE1, SLC25A6, WIZ, ZNF239, MACIR

Decreased expression (213):
NUP93 NFYC HOXC6 LAGE3 RBMX2 DECR1 WDTC1 RAE1 PPIC CTSF LDB1 RWDD2B PCSK5 NDUFC1 HMGCL MT1M MFSD11 PLPPR4 CIRBP HOXC4 H2AC25 CFH FRK RAB8B CBY1
IL16 POLR2H TRIT1 ATP6V0B CYFIP2 ANKZF1 CLN8 LYRM9 LSM6 UBE2L6 TJP3 NSG1 KIAA0319L LPAR1 FRG1 RNF13 SLC24A1 DPEP3 HADHA GLB1 FGF13 GTPBP8 IDS EYA1 PTGS2
BCL2A1 SMARCD2 EFHC1 SSH3 PKLR PPIE BBS4 SMARCD3 ADGRG2 DNPEP RLN1 DCAF7 LIMK2 FDFT1 RNFT2 HSD17B11 FBXW4P1 ALDOC FAM174B ST20 WDR41 LRRC40 NKIRAS2 IGF1 RYBP
COMMD9 B4GAT1 STAMBP SPON2 CTSA ATP9A REG1B ICA1 BLVRA CPA2 ASIC2 LSAMP MT1F FAM186A SLC35E3 NBR2 ARF5 UNC13A SEZ6L2 GCAT DNAL4 S1PR4 TSNAX BPHL PRPH2
ZBTB16 RIMS3 DYNC2LI1 EBLN2 CYB5R1 UTY ZNF467 MAP9 MYG1 SREBF1 BCAP31 APH1B TMEM134 PRSS12 LCMT1 C1orf50 RARRES1 USP9Y KDM6B RRAGC TMEM212 EGR1 IFT52 CFAP69 SPINT1
RTL8A TMEM14A FAABTP COA1 MT1E MID1IP1 GMFG PEX11B IRAK4 OGDHL GTPBP1 WSB1 TBC1D2B DPYSL4 NTS MT1G SVEP1 MYRF ANXA9 TTTY15 PDXK GALNT11 TMX4 ZBTB44 TBC1D8
MAB21L1 ARHGAP4 STAT4 PLSCR1 CYBC1 PALM DCAF11 FKBP1B IFT27 MED8 TMEM131L RLN2 FGL1 RAP1GAP PARD6A FCHO1 APOBEC3F GPR137B ZFHX2 ANXA13 HSPBAP1 ZNF3 MDM2 OBP2A EIF4E2
CBR3 ASCC1 SLC38A7 KCNK1 TFDP2 DAPP1 AKR7A2 ELP4 RAD9A KLHL28 VSIG10 PDGFRL STRADA MAP3K3 FBLN2 ABCA5 OR51E2 LACTB2 ABI3BP ABHD18 SYT1 POLR2G NUDT6 TRAPPC6A SLC25A23
MKKS RBX1 TNNT1 PLA2G6 COL4A4 UBXN1 RAB40B IL1R1 TM2D3 CFD MAGED1 MMP19 KLHDC4

Gene set: BRD-K09432998
